Niclosamide (olamine)_SW1417
Homo sapiens, Harmonizome dataset Tahoe Therapeutics Tahoe 100M Perturbation Atlas

Niclosamide (olamine) perturbation in SW1417 cell line (Tahoe Therapeutics)

Set type: drug perturbation
Association: gene-drug perturbation associations by differential expression of gene following drug perturbation
Measurement: gene expression by RNA-seq

Increased expression (100):
FTH1, PPP1R15A, HSP90AB1, KRT18, CCNL1, HSP90AA1, CCND1, EEF2, FLNA, FXR1, PLEC, PCBP2, ANKRD11, RAD23B, AKAP12, DCBLD2, POTEF, MKLN1, WAC, SEMA3B, HNRNPA2B1, NCKAP1, PABPC1, MYO10, DYRK1A,
MED13L, YAP1, LUC7L3, ATL2, KRT8, EIF4G2, MTMR3, GLS2, MYH9, TOP1, BRD2, WDR43, KDM6A, HMGCS1, SPTBN1, LRRFIP2, PICALM, SUCO, HSPA8, TPM3, DIAPH1, PAPOLA, CUL3, CTNNA1, ARHGAP42,
DNAJC5, PMEPA1, ITGA6, TFG, BCLAF1, ITCH, ITPR3, PUM2, NPM1, TXNRD1, RPL3, USP3, HSPH1, CNOT1, ECT2, CRY1, SLC20A1, HUWE1, HIVEP2, GSK3B, SETD5, TBL1XR1, DHFR, DNAJB6, LIMS1,
HNRNPA1, TCERG1, SIK3, PSME4, PAXBP1, HDGF, TMEM41B, ZFAND3, DSPP, SFPQ, SNX9, OGT, ANXA2, LENG8, FAR1, KTN1, CYP51A1, GOLGA4, SF3A1, XPO1, PNN, RCOR1, TJP1, MKI67, EIF4G1

Decreased expression (100):
FTL, PTMA, TMSB10, GAPDH, TPT1, RPL35A, GPRC5A, SDK1, IMMP2L, MAML2, HSPA5, RPS21, STAT1, CEMIP, ZMYND8, PRELID2, B2M, RPL31, RPL23, RPLP1, PCLO, KDM3A, FRMD5, ZBTB20, PTPRN2,
LDHA, RPLP2, SERINC5, RPL37A, EPCAM, PGK1, EIF1, AGAP1, EHBP1, ZNRF3, RPS19, RPS27A, RNF43, RPL28, BBX, MGAT5, RPS13, CTNND1, ARFGEF2, NDRG1, IER3, IFITM1, IRF2BP2, YWHAB, RPL18,
RPL12, RNF213, RPS29, PARP14, MACC1, KDM7A, EIF2AK2, P4HA1, RAD51B, RPS11, RPS3, RPS8, SLC38A1, TBC1D5, ERO1A, NFIA, ZKSCAN1, RPL8, ARL6IP1, SMYD3, EZR, FHIT, ZNFX1, RPL7A, ACTN4,
RPL34, SOX4, PATJ, EPB41L1, RPL37, GNAS, RPS24, RPL32, PCSK5, RPL36, EXOC4, IFI6, TXNIP, WSB1, TMCC1, HSP90B1, HOXB3, HM13, NAV2, HLA-B, SYNE2, RPL26, PKP4, TPM4, SNTB1
